K562 INO-1001 1ΜM 24H
Homo sapiens, Enrichr library Sciplex Drug Perturbation Signatures 2025

Set type: genes differentially expressed after treatment with a drug or compound
Resource: https://jaspar.elixir.no/

Up-regulated or higher (499):
ABHD18, ABL1, ABL2, ACTR3, ACTR3C, ADAMTS3, ADGRB3, ADGRL1, ADH5, AFDN, AFF1, AGAP1, AGO3, AGPAT2, AHCYL1, AIG1, AK4, ALG13, ALKBH5, AMMECR1, ANK1, ANKFY1, ANKRD17, ANO6, ANXA4,
AP3B1, ARFGEF1, ARHGAP11B, ARHGAP42, ARHGAP6, ARHGEF2, ARID1A, ARID3A, ARL17B, ARPC1B, ARRB1, ASH1L, ATAD2, ATF6, ATG7, ATP2A2, ATP5MC3, ATP6V0A1, ATXN2, AZIN1, B4GALT5, BACH2, BICD1, BID, BMPR1A,
BRAF, BRIP1, BZW2, CALU, CAMTA1, CAPZB, CBFB, CBX1, CCDC186, CCDC92, CCM2, CCNT1, CCNY, CD151, CD2AP, CD320, CD58, CDC42BPA, CDK5RAP1, CDK5RAP2, CENPB, CEP57L1, CEP85L, CEP95, CERS6,
CHCHD3, CLIC1, CLSPN, CLSTN1, CLTC, CMIP, CMSS1, CNDP2, CNPY3, CNST, COG5, COPB1, COQ9, COX20, CPAP, CPSF6, CPSF7, CRLF3, CTSH, CUL5, DCAF6, DDX39B, DDX46, DENND1A, DENR,
DHX36, DHX57, DIXDC1, DLG1, DNAJC12, DNAJC6, DNM2, DYM, DYNC1LI2, EDEM3, EEF2, EIF4G3, ELF2, ELL2, EMC1, EMC7, EMSY, EPB41, EPRS1, EPS15L1, ERBIN, ERC2, ETHE1, ETV1, EXOC3L2,
EZR, FAM13A, FAM193B, FAM222B, FANCL, FBXO11, FBXO17, FBXO31, FBXO42, FNBP1, FNBP4, FNDC3B, FOXJ3, FRYL, GAB2, GABBR1, GATA1, GATAD2A, GCNT2, GLTP, GLUL, GLYR1, GMEB1, GMPS, GNAQ,
GNB1L, GRAP2, GRB10, GSE1, GTF2IRD1, HERC2, HFM1, HIC2, HIP1, HIPK3, HIRA, HIVEP2, HLA-E, HMG20A, HNRNPC, HSD17B10, HSPD1, HSPG2, HUWE1, IARS1, IFT25, IGF2BP3, IL1RAPL1, IMPDH1, INTS6,
INTS7, INVS, IPO9, IRAK1, ITFG1, ITGA5, ITGAV, ITPRIP, ITSN2, IWS1, JARID2, KDM2A, KDM2B, KDM4B, KDM5A, KDM5B, KIAA1958, KIF13A, KIF1B, KLHDC10, KNTC1, KRIT1, KRT10, KRT18, KSR1,
LAMP1, LATS1, LIMA1, LIN28B, LMNA, LNPEP, LPCAT3, LRCH3, MACO1, MAN1A1, MAP2K1, MAP3K3, MAP3K5, MAP4, MAP4K3, MAPK1, MAPK8IP3, MARCHF3, MARCHF7, MAST2, MBNL2, MBTD1, MCM9, MCU, MDM4,
MDN1, MEF2A, MEGF8, METTL2A, MICAL3, MICU1, MIGA1, MKRN1, MLXIP, MORC3, MRPL4, MRTFA, MSH2, MSH6, MTDH, MTHFD2, MTMR1, MYO1D, NAA25, NACC1, NAV1, NCKAP1, NDEL1, NDUFS8, NF1,
NFATC3, NIPA1, NIPBL, NLRP1, NR2C2, NR6A1, NRF1, NUDC, NUDT4, NVL, OGA, OSBPL8, P4HA1, PALB2, PARP4, PCDHB16, PDE3B, PDE4DIP, PDE7A, PDLIM5, PDS5A, PDS5B, PEDS1, PHC3, PHF12,
PHF2, PHF20, PHF21A, PHF6, PHGDH, PHIP, PHLPP1, PHTF1, PHTF2, PI4KA, PIAS1, PIBF1, PIEZO1, PIGU, PIK3C2A, PIK3CB, PIP5K1A, PLD3, PLEKHA8, PLEKHM2, PLOD3, PLXNB2, PMEPA1, PMM2, POLR1A,
POLR1D, POLR3A, POTEF, PPP1CC, PPP1R12A, PPP1R21, PPP1R7, PPP4R1, PPP6C, PRIM2, PRKAR2A, PRKAR2B, PRKCB, PRKCQ, PRP4K, PSMB1, PSMB7, PSMD4, PSMF1, PTEN, PTPN1, PTPN12, PTPN4, RAB11A, RAB22A,
RAB3GAP1, RAB3GAP2, RAB8B, RABGAP1, RABGAP1L, RAD23B, RAPGEF1, RASSF3, RBMX, RBMXL1, RERE, RFESD, RFX3, RHAG, RHOQ, RNF115, RNF24, RNGTT, RO60, ROBO2, ROCK1, RORA, RPL14, RPL39, RPL8,
RPLP1, RPS15, RPS18, RPS27, RPS27A, RPS9, RPTOR, RREB1, RTF1, RTN4IP1, SACK1A, SAFB2, SAMD8, SART3, SATB2, SBNO1, SEC24A, SEC24D, SEMA4B, SEPTIN6, SERTAD2, SH3GL1, SH3GLB1, SHPRH, SIK3,
SIMC1, SIN3A, SINHCAF, SLBP, SLC12A9, SLC19A1, SLC19A2, SLC22A23, SLC25A25, SLC25A40, SLC2A13, SLC6A6, SLC7A1, SLC7A11, SLC8B1, SLMAP, SMARCC1, SMG6, SMYD3, SNX24, SNX8, SORT1, SP3, SPAG9, SPG21,
SPIRE1, SPPL2A, SRGAP2, SRPK2, SSH1, SSR1, ST3GAL4, STAM, STAT5A, STRBP, STXBP4, STXBP5, STYXL1, SUSD1, SYNCRIP, SYNGAP1, TALDO1, TANGO2, TAX1BP1, TBC1D19, TBC1D23, TCERG1, TCF7L2, TFRC, TGFB1,
THOC1, THRB, TLE5, TM9SF2, TMEM164, TMEM217, TMOD1, TNFAIP8, TNRC6A, TOM1L2, TOP2A, TOP3B, TOP6BL, TOX4, TPCN1, TPX2, TRAF3, TRAP1, TRAPPC10, TRIM25, TRIM28, TRIT1, TRPC4AP, TTBK2, TTC28,
TUBB6, TULP4, UBAC2, UBAP2, UBE2D2, UBE2G1, UBE2J2, UBE2N, UBE3C, UBE4B, UBOX5, UBP1, UFD1, UNC13D, URI1, USP1, USP33, USP6NL, USP9X, VARS1, VGF, VIM, VPS72, WDR12, WDR59,
WSB1, XKR3, XRCC6, XRRA1, YIF1B, YY1, ZBTB35, ZC3H18, ZEB2, ZFAND3, ZFYVE28, ZMIZ1, ZMYND8, ZNF195, ZNF277, ZNF281, ZNF292, ZNF320, ZNF496, ZNF586, ZNF589, ZNF770, ZNF804B, ZYG11A

Down-regulated or lower (500):
ABCA7, ABCB8, ACBD3, ACSS2, ACTN4, ADAM10, ADAMTSL4, ADD3, ADGRV1, AGFG1, AGPAT3, AHNAK, ALDH1A2, ANKRD11, ANKRD28, ANO10, ANP32B, ANTXR2, ANXA1, AOPEP, ARB2A, ARFGEF2, ARGLU1, ARHGAP11A, ARHGAP12,
ARHGEF11, ARID2, ARL15, ASAP1, ATAD2B, ATAD5, ATF7IP2, ATG13, ATP1B3, ATXN7L1, BAIAP2L1, BAZ2A, BCAT2, BCLAF1, BHLHE40, BICRAL, BLTP3A, BLZF1, BMP2K, BRIX1, BTAF1, BTBD7, BUB1B, CALR, CAPNS1,
CBFA2T2, CCAR1, CCDC91, CCNB1IP1, CCNI, CCSER2, CCT7, CD55, CD63, CDC42, CDCA2, CDH12, CDK12, CDK6, CENPE, CENPP, CEP128, CEP350, CHD4, CHD6, CHD8, CHD9, CHML, CISD1, CKAP5,
CLASP1, CLASP2, CNOT1, CNOT10, CNOT6, CNOT6L, CNTNAP2, CNTRL, COA1, COMMD10, COPS3, CORO2A, COTL1, CPED1, CPPED1, CPQ, CSDE1, CSMD1, CSNK1A1, CSTPP1, CTBP2, CTNNA1, CUX1, DAAM1, DARS1,
DCTN4, DDX17, DDX50, DEAF1, DHDDS, DHX9, DIAPH1, DIDO1, DMAC2L, DNAJA1, DNAJC5, DNMT3B, DSTYK, DUSP16, ECI1, ECPAS, EEF1D, EHBP1, EHMT1, EIF2B3, EIF2S3, EIF3E, EIF3H, EIF4B, EIF4G2,
ELOVL5, ELOVL6, EPC1, ERCC8, ERI1, ERI3, ESRRA, ESYT2, EVL, EXOC4, EYA3, EZH1, FAM178B, FANCC, FARP2, FARS2, FBXL13, FCHSD2, FGGY, FLNA, FOXK2, FYCO1, G3BP1, GALK2, GALNT1,
GALNT11, GATAD2B, GGPS1, GINS1, GMPR, GNPDA1, GNPTAB, GOLGA4, GOLPH3, GOLPH3L, GPATCH4, GPCPD1, GYPE, H2BC15, H2BC8, H3-3B, HBG1, HBG2, HCFC1, HDAC8, HDGF, HDLBP, HECTD4, HERC1, HIBADH,
HIF1A, HLCS, HMGA1, HMMR, HNRNPA1, HNRNPA2B1, HNRNPU, HSCB, HSP90AB1, HSP90B1, HSPA5, HSPA8, IKBIP, IMMP2L, IMMT, IPO7, IQGAP1, ITPR1, KANSL1, KDM3B, KHSRP, KIF13B, KIF14, KIF21A, KIF2A,
KIF3B, KLHL22, KMT2C, KNL1, KTN1, LAMP2, LARS1, LDAH, LDHA, LDHB, LEPROTL1, LIMS1, LONP1, LONP2, LRBA, LRP12, LRRC8B, LRRFIP1, LTBP1, LUZP1, MACF1, MAP1B, MAP4K4, MAPDA, MAPK1IP1L,
MARCHF6, MARK3, MAU2, MCM4, MECP2, MED13L, MEF2C, MEIS2, MFGE8, MFN2, MGA, MGAT5, MKLN1, MRPS18B, MRPS25, MRTO4, MSMO1, MTIF2, MTR, MYB, MYL6, MYO9B, MZF1, NAMPT, NASP,
NAT10, NBAS, NCK1, NCOA3, NCOR1, NDC1, NDE1, NEBL, NEK1, NFATC2IP, NFE2L1, NFYC, NIBAN1, NIPSNAP2, NLK, NMT1, NMU, NOL9, NOSTRIN, NSD1, NSUN2, NUFIP2, NUP107, NUP205, NUP210,
NUP214, NUP98, ODF2, ORC5, OSBP2, PAAF1, PABPC1, PARK7, PARVB, PCCA, PCDH9, PCMT1, PCSK7, PFN1, PHF3, PICALM, PITPNB, PKN2, PKN3, PKP4, PLCB1, PLCL1, PLEC, POM121, PPA2,
PPARGC1B, PPM1G, PPP2R5C, PPP2R5E, PRDX5, PRELID2, PRKAA1, PRKCA, PRKRIP1, PRMT3, PROC, PRPF40A, PRRC2C, PSMA1, PSMD2, PTGES3, PTK2, PTRH2, PUM1, PUM3, QPRT, QRICH1, R3HDM1, R3HDM2, RAB27A,
RAD51B, RALGAPA1, RANBP9, RB1CC1, RBM28, RBM33, RCOR1, RELN, RFX2, RHOA, RICTOR, RIPOR3, RNASE3, RNF145, RNF168, RPAP3, RPL19, RPL28, RPL35, RPL7A, RPLP0, RPS5, RRP15, RRP36, RSBN1L,
RSRP1, RTN3, RUFY1, RUNDC1, RYK, SCAF8, SCAI, SCFD2, SDCCAG8, SEC11A, SEC31A, SEM1, SENP1, SERINC5, SERPINB6, SETX, SFSWAP, SGMS1, SHARPIN, SHLD1, SHLD2, SKAP2, SKIC3, SKP1, SLC10A7,
SLC20A2, SLC25A12, SLC25A16, SLC25A26, SLC25A3, SLC25A37, SLC35D4, SLC38A1, SLC44A5, SLC6A8, SLC7A6, SLCO2B1, SMAP2, SMARCA4, SMARCA5, SNRPD3, SNX25, SPIDR, SPOP, SPRED1, SPTBN1, SRBD1, SREBF1, SRP72, SSR3,
ST3GAL3, ST6GAL1, STMP1, STRN3, STT3A, STX3, SUCO, SUGP2, SUN1, TAB2, TAC4, TAF15, TAGLN2, TAOK3, TBC1D22A, TBC1D5, TBL1XR1, TCEA1, TCP1, TENM1, TES, TFG, TFR2, THADA, TIAM2,
TIMP1, TMEM131L, TMEM161A, TMEM165, TMEM181, TMEM245, TMEM41B, TMEM50B, TMEM59, TMEM87A, TMOD3, TMSB10, TOP1, TOPBP1, TOR1AIP2, TPR, TRA2A, TRAK1, TRIM24, TRIM4, TSEN2, TTC7B, TUSC3, TXN2, TXNIP,
TYK2, U2SURP, UAP1, UBA2, UBA52, UBAC1, UBE2E1, UBE2O, UBE3A, UBE4A, UBL4A, UBR1, UBR4, UBR5, UCK2, UQCC1, URB1, USP47, USP48, VCL, VEGFB, VPS50, VPS53, VPS54, VWA8,
WAC, WARS1, WDFY2, WDR26, WWOX, WWP2, XIAP, XPO1, YES1, YTHDC1, YTHDC2, YY1AP1, ZC3HAV1, ZHX3, ZMYM1, ZMYM2, ZNF146, ZNF215, ZNF280B, ZNF318, ZNF429, ZNF430, ZNF518A, ZNF609, ZNF721
